Organism: Homo sapiens
Source: CM4AI KOLF21J CRISPRi Gene Perturbation Atlas, Harmonizome

Up-regulated genes (199):
MPO, CGB7, PPP2R3B, ALG8, CPA2, ANKRD62, NEXMIF, SLC12A3, KRABD3, CIMAP1D, PTPN20, MEFV, CTXND2, CUL3, CHRNB3, FAM161B, OR52E2, CARD9, PCDHB11, OLIG3, SERPINA6, CIST1, ATAT1, IZUMO3, TMEM235,
ZNF596, VSX2, DLX2, OR1C1, OR52N4, OR6F1, PRL, FAM90A26, MXI1, TSPAN8, FBRS, OR4M2, SIRT2, ADAMTSL5, RS1, OAS2, SLC6A4, CHRD, PKDREJ, OR10G3, GJA3, ASIC4, NF2, MYO9A, PLA2G1B,
FBRSL1, TMED6, GCOM1, DIPK1C, ITGBL1, EDN3, SLC52A3, KIF13A, SHISA6, LEP, BMP5, MAP4K4, TRIM63, ARMH2, EDDM3B, UBAP1, COL9A3, GPX6, CYBB, PLVAP, OR51M1, ITGAD, TREML2, SDSL, MS4A8,
GOLGA7B, NDST4, DOK2, SLC6A17, NGB, GDF9, SEM1, CRB1, PIGQ, ZNF827, AAR2, ODAPH, CLDN22, TSGA13, DRP2, HBB, OTUB2, MS4A6E, EMC1, MYOC, PDK4, TMEM109, PNLIPRP3, SPDYE2, PTGDR2,
LOC124903317, DSG1, ZNF366, NLRC3, TTC39A, DLX1, SLC22A13, ENDOU, FAM180B, CASQ2, PID1, GPAT2, F2R, IL36G, PKN2, ADAP1, UBXN10, CBLN3, NAPSA, EPHB3, NUTM2B, CLEC9A, IL19, THEMIS2, PAX2,
GABRB2, PLEK2, SLC36A2, SRL, TMPRSS6, APOH, CDRT15L2, APOL4, GPR6, F7, GSTA1, HPR, BSND, SPRR1B, DDX56, RCOR3, RMND5B, NUP62, ZACN, PRPF38A, SRPRB, HIGD2B, TGM3, FOXD1, TRPV5,
FLI1, AMDHD1, POLR2C, CXCL16, FOXD4L1, SLC30A3, SMTN, CSF1R, C7orf57, NLRP8, BSDC1, MPHOSPH8, CYP2A6, CGREF1, DMRT1, CATSPER2, CAPN6, GLP2R, NPBWR1, MROH2A, GDF10, ZNF620, CCDC18, TSPAN32, LHX5,
AKNAD1, PASD1, SDR16C5, CGA, CCR7, SPI1, NXNL1, OCM2, IL31RA, NEUROD4, DIO3, REEP5, EBF2, C15orf62, DMRTB1, SERPINB7, SPMIP1, PPDPFL, LOC124900192, GUCA1C, HMX3, RNF148, SMIM39, MOBP

Silenced gene: PPP1R14B
